Organism: Homo sapiens
Source: Enrichr library L1000 Kinase and GPCR Perturbations
Set type: genes differentially expressed after knockdown, knockout, mutation or overexpression of the named gene
Resource: https://clue.io/

Up-regulated or higher (300):
ABCA5, ABL1, ACAA1, ACP6, ADAM22, ADGRG3, ALDOB, ALPK1, ANK3, ANXA2P3, ANXA3, APBB1, ARHGAP22, ARMH3, ASMTL-AS1, ASTN1, ATF7, ATG4B, ATXN3, AVPR2, B3GALT5, BCKDK, BET1, BFSP2, BLCAP,
C1QL1, CACNA1G, CACNG1, CAMKK2, CBX8, CCDC134, CCZ1, CD7, CD93, CDH18, CDHR5, CDIP1, CDK2AP2, CDR1, CEACAM3, CEACAM6, CHAD, CHTOP, CINP, CLDN9, CLK4, CLTB, COL18A1, COL6A1, COL8A1,
CRYGB, CTC1, CTNNA1, CUEDC2, CXCL2, CYLC1, CYLC2, CYP2C9, CYREN, DCLRE1B, DDX23, DDX27, DECR2, DENND2D, DGCR2, DIAPH2-AS1, DOCK5, DRD5, DYNC1I2, EEA1, EIF3A, ELSPBP1, EPB41L4A-DT, EPHA7, EPPIN,
ERCC1, ERLIN2, ESRRB, ETFB, FAM162A, FAM204A, FMNL1, FSCN2, FXN, FZD7, GABARAPL3, GABRA6, GARNL3, GBX1, GDAP2, GGA1, GIN1, GRIN2B, GSDMB, GTPBP1, H1-1, H2AC18, H2AC4, H2BC7, H3C8,
HCG9, HDAC7, HDLBP, HERC2P3, HEXA, HOXA2, HOXA4, HOXA5, HOXC13, HOXD11, HRH3, HRH4, HS1BP3, HTR4, HTRA1, HUS1, HYAL4, IFNW1, IFT122, IGFBP2, IGHA1, IGKV1D-8, IL1RAP, ITPKC, KANK3,
KBTBD2, KCNA4, KCND1, KCNMB3, KIAA0087, KIAA0753, KIF25, KMT5B, LAMTOR5, LBX1, LDLR, LGALS14, LILRA5, LIN37, LINC00474, LMAN2, LMO4, LOC100130331, LOC100130741, LRCH1, LRRC37BP1, LYN, LZTS1, MAD1L1, MAFK,
MAGEB4, MAMLD1, MAN1B1, MAP3K14, MAP3K6, MAPK7, MAPKAPK5, MC2R, MCF2, MCM3AP, MFHAS1, MGAT1, MGAT5, MKRN3, MLH3, MMP16, MMP19, MPHOSPH8, MTHFR, MTMR10, MTNR1A, MUC2, MYBPC2, MYDGF, MYH1,
MYO19, MYO1F, MYOD1, NAV3, NCF4, NCSTN, NDUFA2, NDUFAF5, NECTIN2, NES, NEURL1, NFATC1, NFKB2, NIPBL, NOC3L, NOL3, NOTCH1, NUDCD3, NUDT7, ODR4, ONECUT1, OR1G1, OR2F2, OR3A3, OR7C1,
P2RY4, PADI1, PCDHGA11, PDE1C, PDZD2, PER2, PIK3C3, PIKFYVE, PISD, PITPNM1, PKD2L1, PMM1, POFUT2, PPP2R2D, PPP2R5E, PRAMEF10, PRKCE, PRKN, PSG2, PVR, PYGM, RACK1, RAMP1, RAPGEF4, REEP2,
RFX2, RIPK4, RPGR, RUSF1, SAMD4B, SAP30BP, SCIN, SCN8A, SCN9A, SEC13, SFXN1, SHFL, SIGLEC7, SKIL, SLC16A3, SLC1A7, SLC24A2, SLC27A3, SLC30A4, SLC9A3, SMIM2, SNX1, SOCS2, SOCS3, SOX4,
SPAM1, SPATA1, SPATA31C2, SPDEF, ST3GAL5, STAM2, SYDE1, SYT2, TBC1D31, TBC1D8, TBX5, TCL6, TIMP2, TLL2, TM4SF5, TMBIM1, TMEM161A, TNFSF8, TNNT3, TNXB, TOP6BL, TOX4, TRABD, TRAF2, TRAPPC6A,
TRAPPC9, TRIP10, TRPC1, TRPC3, TRPV5, TTC38, TUT7, TXNIP, UNC5B, USP32, VIL1, VPS13B, WDR41, WLS, WSCD2, YBX3, ZBTB48, ZFP36, ZMAT5, ZNF493, ZNF613, ZNF639, ZNF695, ZNF79, ZNF816

Down-regulated or lower (299):
SMAD6 C1orf21 DNAI4 NHERF4 SLC17A2 PHTF1 DDX42 RIMBP2 CTNNA2 DENND4C GMCL1 LOC79015 ANKS1B ZNF41 MGC13053 CDK4 KCNQ3 ETV2 PTPRJ RFC5 LSG1 STAP2 CAMK2G FASTK ARHGAP1
NEUROD6 DHX29 AFDN ASCL1 TCP11 ZNF646 STAT2 NPIPA1 GSG1 OTOF PNLIP OMG SMC1A PFKFB2 OMP COPS7B RABL3 BECN1 SLC25A31 MYO5A MPL FRMPD4 TGFBRAP1 A1CF CEP76
MEOX2 REV1 CCDC70 IZUMO4 MORC3 CDK3 LOC157562 RBBP9 BUB1 INPP4A TRPC5 PPP2R3A GTF2F2 DDB1 BAG5 LOC100131532 TUBB7P PARP6 SLAMF8 AP1S1 SH3BP5 CRELD2 SRSF2 TM2D1 DDX52
KIF13A EFCAB14 DONSON RNF7 HMOX2 HAUS5 ADRA1A CA5BP1 TAFAZZIN IST1 GNPDA1 CPNE6 NDRG4 NACA PRUNE1 VENTXP1 SLF2 AZGP1P1 VHL RYK MUC3A PIP5K1A JAK3 STMN1 SLC67A2
CELF3 EIF4B TXNDC9 NUBP2 HSP90AA1 CDT1 ZKSCAN1 PRKX TGIF2 ACSBG1 CABP1 CHD7 WNT8B MTCL2 PPP2R5D MCM2 CASR PDCD5 PTTG2 CLASP2 ZNF157 TDRKH AKIRIN1 THOC1 SOX14
PPM1G ILF3 SNHG20 GART TSFM MEN1 CNTN1 DGKQ CCDC86 ENOPH1 METTL1 PLAA SUGP2 BPY2 BIRC5 SLC4A10 FANCI ZNF8 MTDH DICER1 ATXN7 PCNA WNT4 BRCA1 FAM224A
DRD3 ESF1 MIEF1 SMG7-AS1 GFOD2 CADPS LINC00588 KTN1 NCKAP1 PGBD5 MAZ TCEAL1 HTR2A KLHL28 PRMT2 CDC45 ZNF440 PAQR6 MIA2 RBP4 HSPA4L TMEM41B MYLK PAX4 DMAC2L
HSPA8 KLK13 SS18L1 ATG3 TRAPPC14 RAD17 SMARCA2 HIP1R ACVR2A APEX1 DNAJC28 RRP1B THAP10 KCNV1 MACF1 RPS24 CRYGC HTR7P1 TIMELESS FPR3 KRT36 E2F4 EPHA5 ALDH1B1 SOSTDC1
HLA-DMB KIF5A TRAPPC8 CSNK1G2 UBXN4 OLAH DCAKD TEX12 CCN6 MCM3 CACNA1D DDO SNX3 ELOA2 TEDC2 KRTAP4-7 CYP26B1 LLGL1 SDHB TBR1 NUDT15 LUZP1 PTPN11 PRC1 TLL1
TAF6L KCNH6 TOR1AIP1 HOXB13 AANAT MXD3 ATP6V0C SPATA2 CCDC87 ILK EXOSC2 CEACAM4 AGBL3 CANT1 AMBP UCHL5 SIGLEC8 SLC35A1 PPIG BOK AGFG1 WASF3 DENND4B RBBP5 DCAF1
KRTAP1-3 UBE3C KCNC4 ATF7IP NLK PCDHB17P TAF6 PPY UBE2H MRE11 MTUS2 USP49 CDH20 GCM2 MCTP2 SLC13A2 CAPN11 SRRM1 CCDC82 SOWAHC NUP43 SERP1 SCAND2P PIN1 CD72
MED25 RPP14 PRRG2 GAGE1 OR3A1 PXDN UCN ADD1 C16orf95 MAN1A2 LIG4 NDC80 PARP1 PPP2R5A ROPN1B MS4A3 ZNF318 HNRNPR GLI2 CAPN15 GOLGA2P5 LINC00837 TNNI3K CDX4

Gene set: NR1H3 knockdown 96h PC3
